Organism: Homo sapiens
Source: Harmonizome dataset CMAP Signatures of Differentially Expressed Genes for Small Molecules
Set type: small molecule perturbation
Association: gene-small molecule associations by differential expression of gene following small molecule perturbation
Measurement: gene expression by microarray

Increased expression (100):
- ABHD18 (abhydrolase domain containing 18)
- ACOT11 (acyl-CoA thioesterase 11)
- ACRV1 (acrosomal vesicle protein 1)
- AEN (apoptosis enhancing nuclease)
- AFF2 (ALF transcription elongation factor 2)
- AKR1C1 (aldo-keto reductase family 1 member C1)
- ALDH2 (aldehyde dehydrogenase 2 family member)
- AP2A2 (adaptor related protein complex 2 subunit alpha 2)
- ARIH2 (ariadne RBR E3 ubiquitin protein ligase 2)
- ARVCF (ARVCF delta catenin family member)
- ASF1A (anti-silencing function 1A histone chaperone)
- ATF6 (activating transcription factor 6)
- ATF6B (activating transcription factor 6 beta)
- ATP2C1 (ATPase secretory pathway Ca2+ transporting 1)
- C2CD2L (C2CD2 like)
- CACFD1 (calcium channel flower domain containing 1)
- CCNJ (cyclin J)
- CD44 (CD44 molecule (IN blood group))
- CER1 (cerberus 1, DAN family BMP antagonist)
- CETN1 (centrin 1)
- CHD3 (chromodomain helicase DNA binding protein 3)
- CLDN17 (claudin 17)
- CNMD (chondromodulin)
- CSF1 (colony stimulating factor 1)
- CTNS (cystinosin, lysosomal cystine transporter)
- CYP2C9 (cytochrome P450 family 2 subfamily C member 9)
- EIF4G3 (eukaryotic translation initiation factor 4 gamma 3)
- ENC1 (ectodermal-neural cortex 1)
- FGF4 (fibroblast growth factor 4)
- FOLR1 (folate receptor alpha)
- FSCN3 (fascin actin-bundling protein 3)
- GGA2 (golgi associated, gamma adaptin ear containing, ARF binding protein 2)
- GOLGA1 (golgin A1)
- GP1BA (glycoprotein Ib platelet subunit alpha)
- GPR107 (G protein-coupled receptor 107)
- GRIP2 (glutamate receptor interacting protein 2)
- GSK3A (glycogen synthase kinase 3 alpha)
- GSTA4 (glutathione S-transferase alpha 4)
- HDAC7 (histone deacetylase 7)
- HGSNAT (heparan-alpha-glucosaminide N-acetyltransferase)
- IGSF6 (immunoglobulin superfamily member 6)
- JMJD4 (jumonji domain containing 4)
- KDELR3 (KDEL endoplasmic reticulum protein retention receptor 3)
- KIF18A (kinesin family member 18A)
- KIR2DL3 (killer cell immunoglobulin like receptor, two Ig domains and long cytoplasmic tail 3)
- KIR2DL5A (killer cell immunoglobulin like receptor, two Ig domains and long cytoplasmic tail 5A)
- KLHL21 (kelch like family member 21)
- KMT5A (lysine methyltransferase 5A)
- KPNB1 (karyopherin subunit beta 1)
- LINC00339 (long independently transcribed non-coding RNA 339)
- MAPK3 (mitogen-activated protein kinase 3)
- MAST2 (microtubule associated serine/threonine kinase 2)
- MBD3 (methyl-CpG binding domain protein 3)
- MBD5 (methyl-CpG binding domain protein 5)
- MED12 (mediator complex subunit 12)
- MFAP2 (microfibril associated protein 2)
- MRC2 (mannose receptor C-type 2)
- MYL10 (myosin light chain 10)
- MYO1B (myosin IB)
- N4BP2L1 (NEDD4 binding protein 2 like 1)
- NCS1 (neuronal calcium sensor 1)
- NDRG2 (NDRG family member 2)
- NFATC4 (nuclear factor of activated T cells 4)
- NMT1 (N-myristoyltransferase 1)
- NPAT (nuclear protein, coactivator of histone transcription)
- OSGEPL1 (O-sialoglycoprotein endopeptidase like 1)
- PIGR (polymeric immunoglobulin receptor)
- PIK3IP1 (phosphoinositide-3-kinase interacting protein 1)
- PLK3 (polo like kinase 3)
- PPP1R17 (protein phosphatase 1 regulatory subunit 17)
- PPP2R1B (protein phosphatase 2 scaffold subunit Abeta)
- PRDM4 (PR/SET domain 4)
- PRIM2 (DNA primase subunit 2)
- PRKCQ (protein kinase C theta)
- PSMD9 (proteasome 26S subunit, non-ATPase 9)
- PTPN18 (protein tyrosine phosphatase non-receptor type 18)
- PTPRJ (protein tyrosine phosphatase receptor type J)
- PTPRT (protein tyrosine phosphatase receptor type T)
- RIMS2 (regulating synaptic membrane exocytosis 2)
- RPS28 (ribosomal protein S28)
- RRP12 (ribosomal RNA processing 12 homolog)
- SIRPB1 (signal regulatory protein beta 1)
- SLC23A2 (solute carrier family 23 member 2)
- SLC2A1 (solute carrier family 2 member 1)
- SMG7 (SMG7 nonsense mediated mRNA decay factor)
- SPP2 (secreted phosphoprotein 2)
- ST6GAL1 (ST6 beta-galactoside alpha-2,6-sialyltransferase 1)
- SYNJ2 (synaptojanin 2)
- TCOF1 (treacle ribosome biogenesis factor 1)
- THADA (THADA armadillo repeat containing)
- TMEM184B (transmembrane protein 184B)
- TNFSF9 (TNF superfamily member 9)
- TP63 (tumor protein p63)
- TRAM2 (translocation associated membrane protein 2)
- UBQLN4 (ubiquilin 4)
- USF2 (upstream transcription factor 2, c-fos interacting)
- WRN (WRN RecQ like helicase)
- YKT6 (YKT6 vesicular SNARE protein)
- ZFYVE9 (zinc finger FYVE-type containing 9)
- ZKSCAN1 (zinc finger with KRAB and SCAN domains 1)

Decreased expression (99):
- ANKRD40 (ankyrin repeat domain 40)
- APOC2 (apolipoprotein C2)
- ARF5 (ARF GTPase 5)
- ARG1 (arginase 1)
- AVPR1B (arginine vasopressin receptor 1B)
- BIK (BCL2 interacting killer)
- BSCL2 (BSCL2 lipid droplet biogenesis associated, seipin)
- C3 (complement C3)
- CA5BP1 (carbonic anhydrase 5B pseudogene 1)
- CARHSP1 (calcium regulated heat stable protein 1)
- CCDC71 (coiled-coil domain containing 71)
- CCL2 (C-C motif chemokine ligand 2)
- CHML (CHM like Rab escort protein)
- CMC2 (C-X9-C motif containing 2)
- COG7 (component of oligomeric golgi complex 7)
- CORT (cortistatin)
- COXFA4 (cytochrome c oxidase associated subunit FA4)
- CREB3 (cAMP responsive element binding protein 3)
- CTSE (cathepsin E)
- CYB5R3 (cytochrome b5 reductase 3)
- CYBRD1 (cytochrome b reductase 1)
- CYP20A1 (cytochrome P450 family 20 subfamily A member 1)
- CYSLTR2 (cysteinyl leukotriene receptor 2)
- DDN (dendrin)
- DERL2 (derlin 2)
- DOC2B (double C2 domain beta)
- DOK3 (docking protein 3)
- DYRK4 (dual specificity tyrosine phosphorylation regulated kinase 4)
- EMC9 (ER membrane protein complex subunit 9)
- ENDOG (endonuclease G)
- EPHA2 (EPH receptor A2)
- FAM222B (family with sequence similarity 222 member B)
- FOXRED2 (FAD dependent oxidoreductase domain containing 2)
- GBA1LP (glucosylceramidase beta 1 like, pseudogene)
- GPX2 (glutathione peroxidase 2)
- H1-2 (H1.2 linker histone, cluster member)
- H4C11 (H4 clustered histone 11)
- HDAC5 (histone deacetylase 5)
- IFIT2 (interferon induced protein with tetratricopeptide repeats 2)
- IFITM3 (interferon induced transmembrane protein 3)
- KLF1 (KLF transcription factor 1)
- KLHL25 (kelch like family member 25)
- KRI1 (KRI1 homolog)
- LGALS1 (galectin 1)
- LIAS (lipoic acid synthetase)
- LIN7A (lin-7 cell polarity scaffold A)
- LLGL2 (LLGL scribble cell polarity complex component 2)
- LMTK1 (lemur tail kinase 1)
- LOC390998
- MAGEC1 (MAGE family member C1)
- MAPKBP1 (mitogen-activated protein kinase binding protein 1)
- MICA (MHC class I polypeptide-related sequence A)
- MIP (major intrinsic protein of lens fiber)
- MOCS3 (molybdenum cofactor synthesis 3)
- MPC1 (mitochondrial pyruvate carrier 1)
- MPDU1 (mannose-P-dolichol utilization defect 1)
- MRPL33 (mitochondrial ribosomal protein L33)
- MRPL35 (mitochondrial ribosomal protein L35)
- MT1HL1 (metallothionein 1H like 1)
- NAA80 (N-alpha-acetyltransferase 80, NatH catalytic subunit)
- NCAPH (non-SMC condensin I complex subunit H)
- NDUFA3 (NADH:ubiquinone oxidoreductase subunit A3)
- NFKBIA (NFKB inhibitor alpha)
- NINJ1 (ninjurin 1)
- NUDT1 (nudix hydrolase 1)
- OR2F1 (olfactory receptor family 2 subfamily F member 1)
- PMPCB (peptidase, mitochondrial processing subunit beta)
- PMS2P5 (PMS1 homolog 2, mismatch repair system component pseudogene 5)
- POLD4 (DNA polymerase delta 4, accessory subunit)
- PSMC4 (proteasome 26S subunit, ATPase 4)
- PTCD2 (pentatricopeptide repeat domain 2)
- PUS7L (pseudouridine synthase 7 like)
- RHBDF2 (rhomboid 5 homolog 2)
- RPL35 (ribosomal protein L35)
- RPL39L (ribosomal protein L39 like)
- S100A12 (S100 calcium binding protein A12)
- SH3GL1 (SH3 domain containing GRB2 like 1, endophilin A2)
- SLAMF7 (SLAM family member 7)
- SLC10A3 (solute carrier family 10 member 3)
- SMA4
- SMO (smoothened, frizzled class receptor)
- SNAP29 (synaptosome associated protein 29)
- SPOUT1 (SPOUT domain containing methyltransferase 1)
- SPRR3 (small proline rich protein 3)
- SSTR4 (somatostatin receptor 4)
- STN1 (STN1 subunit of CST complex)
- SULT2B1 (sulfotransferase family 2B member 1)
- TEX13B (testis expressed 13B)
- THRAP3 (thyroid hormone receptor associated protein 3)
- TIMM22 (translocase of inner mitochondrial membrane 22)
- TINF2 (TERF1 interacting nuclear factor 2)
- TMED1 (transmembrane p24 trafficking protein 1)
- TMEM209 (transmembrane protein 209)
- TSPYL2 (TSPY like 2)
- TSSC4 (tumor suppressing subtransferable candidate 4)
- UPK3A (uroplakin 3A)
- WASHC3 (WASH complex subunit 3)
- YJU2 (YJU2 splicing factor homolog)
- ZNF816 (zinc finger protein 816)

Set: SC-58125-542
